Gene set: CRCGN016_MCF10A.TP53.M_24H:A15
Species: Homo sapiens
Database: Harmonizome dataset Carcinogenome Chemical Perturbation Carcinogenicity Signatures
Description: 2,2',4,4',5,5'-hexachloro-1,1'-biphenyl 10.95 um perturbation at 24 h in MCF10A.TP53.M (Carcinogenome)
Set type: small molecule perturbation
Association: gene-small molecule perturbation associations by differential expression of gene following small molecule perturbation
Measurement: gene expression by L1000 assay

Increased expression (12):
- FKBP14 (FKBP prolyl isomerase 14)
- SPAG4 (sperm associated antigen 4)
- CCL2 (C-C motif chemokine ligand 2)
- HLA-DRA (major histocompatibility complex, class II, DR alpha)
- MAP7 (microtubule associated protein 7)
- HBA1 (hemoglobin subunit alpha 1)
- STAT3 (signal transducer and activator of transcription 3)
- TIAM1 (TIAM Rac1 associated GEF 1)
- HLA-DRB1 (major histocompatibility complex, class II, DR beta 1)
- NFATC3 (nuclear factor of activated T cells 3)
- KDM5D (lysine demethylase 5D)
- GFOD1 (Gfo/Idh/MocA-like oxidoreductase domain containing 1)

Decreased expression (10):
ENOPH1, CCDC86, PPP2R5E, HMG20B, RPA3, MT1X, SMC1A, GDF15, MT2A, NLRP4
